Set: LLGL1
Species: Homo sapiens
Database: Harmonizome dataset CM4AI KOLF21J CRISPRi Gene Perturbation Atlas
Description: lethal giant larvae homolog 1 (Drosophila). This gene encodes a protein that is similar to a tumor suppressor in Drosophila. The protein is part of a cytoskeletal network and is associated with nonmuscle myosin II heavy chain and a kinase that specifically phosphorylates this protein at serine residues. The gene is located within the Smith-Magenis syndrome region on chromosome 17. [provided by RefSeq, Jul 2008] (NCBI Entrez Gene Database, 3996)
Set type: gene perturbation
Association: gene-gene perturbation associations by differential expression of gene A following perturbation of gene B
Measurement: gene expression by RNA-seq

Increased expression (286):
DHRS2, CELA1, TRADD, GLRA1, NETO2, WFDC13, MSANTD1, ASB5, NUTM2A, AQP4, PLIN5, SLC2A4, ITGB2, GBP3, RBFOX1, H2AC1, ST8SIA4, TMC3, SAXO5, LOC107985101, ODAD1, UPK3B, RSPH10B, CAGE1, FRS3,
PLB1, ARL5C, S100G, SPINK7, CX3CL1, TRIM10, FABP1, SLC26A7, FSIP2, AKAP3, PLVAP, LYRM2, FOXQ1, SLC26A4, FGF20, SLC5A9, HBA2, CHRND, GIP, OR2A25, CD160, DEFB124, LRRC10B, LGALS4, CPB2,
OCSTAMP, ANKK1, TMEM82, ZNF696, NPIPA8, SPEG, DDX20, TAS2R13, ABCG4, ADGB, RFPL3, GLUD2, RAX, SIRPB2, PERM1, WT1, MFAP5, KCNJ4, OLIG1, NFAM1, GRIA2, PLXNB2, GFI1, MYO16, LOC124900192,
GUCY1A1, SEPTIN2, ELOC, H1-6, PNMA8B, ERVW-1, GIPC3, PTH1R, TNFRSF11B, TCERG1L, DUSP8, STMN4, GASK1B, SPATA46, DUSP29, CIMIP2B, SPATA31H1, LRRC8C-DT, ANKRD42-DT, LOC124904542, SPAAR, C20orf204, H4C14, SMIM43, H3C3,
CIBAR2, H2BW2, MOSPD2, KRT81, TEX101, PANX2, IRF8, VIT, C5orf52, ITPRID1, IFIT2, GGT6, ACTL10, E2F3, OR2A1, SPSB2, LCAT, TNFRSF18, AMBP, RSPH4A, MYPN, FCMR, C15orf62, ARL14EPL, MLANA,
TIMD4, LRRC3C, CCR9, MSX1, GKAP1, OR8D4, ISM2, TTC16, AGR2, BCO1, OR2L3, KIR3DL2, P2RY13, PCDHGB4, EBF2, EVPLL, IL17REL, AGO2, PTGDR, TBC1D21, ZBED6, CFI, OR14A16, PATE2, SFN,
PPEF2, RRH, CARNS1, ACKR2, KCNK3, HILPDA, DRD2, DRD3, SPOP, C11orf96, PF4, CLEC4D, VPS29, SLC7A9, KCNF1, KLHL6, ADGRA3, POF1B, MCCD1, HAMP, OR56A4, FOXE1, PCDHGA2, DNAH12, C2CD4D,
LCNL1, EXTL1, F2RL3, ASTL, ZAP70, GBX1, TPRX1, SMCO3, CNR2, NPR3, ADAM18, HIGD1C, ESPNL, KCNA5, SNAP91, PRDM1, THSD4, FBXL13, CFB, ETV2, CHRNB3, GCNT3, FAM110D, RXRB, NPM2,
PLS1, GPR149, ASCL2, SEL1L2, LYPD5, CD28, PRTN3, ST18, SIGLEC15, HTR1B, TG, NNMT, SLCO1C1, ADAM20, FGR, GSC2, MOBP, ZNF396, RIBC2, OR4M2, CCNI2, FOXB2, MOG, ANGPTL3, NDUFB9,
GCSH, RGS21, PIH1D2, NHLH1, JAM2, LSM8, MRPS9, GLB1L3, MFAP2, ZNF627, CYP7B1, ECSCR, AOC2, CDK14, ANKRD46, NME1, ZNF800, GBA1, ENTPD3, ACCS, NRG4, BARX1, SYTL5, TACR1, SOWAHC,
DPP6, S100A13, RAB5C, MINDY2, FBXO38, KIAA1586, RNASEH1, NHS, INTS13, EYA3, MEA1, ZUP1, FST, MX1, TCF7L1, TMEM91, PARPBP, AKT3, LRFN4, AP4M1, MGA, PHF20, CA11, CAD, MRPL38,
STX3, PBXIP1, MAIP1, PKNOX2, GNAO1, PDCD6IP, VIM, TMEM181, YPEL5, CNN3, DIS3

Decreased expression (141):
- FBN1 (fibrillin 1)
- WAC (WW domain containing adaptor with coiled-coil)
- DMD (dystrophin)
- CYB561D2 (cytochrome b561 family member D2)
- TRIM52 (tripartite motif containing 52)
- RGMB (repulsive guidance molecule BMP co-receptor b)
- PCSK1N (proprotein convertase subtilisin/kexin type 1 inhibitor)
- WDR72 (WD repeat domain 72)
- ZFP36L1 (ZFP36 like 1 zinc finger CCCH-type)
- MMP20 (matrix metallopeptidase 20)
- RASAL1 (RAS protein activator like 1)
- MIF4GD (MIF4G domain containing)
- ZNF343 (zinc finger protein 343)
- LDHAL6A (lactate dehydrogenase A like 6A)
- TMEM17 (transmembrane protein 17)
- LRTM1 (leucine rich repeat transmembrane protein 1)
- CYP4Z1 (cytochrome P450 family 4 subfamily Z member 1)
- KCNJ14 (potassium inwardly rectifying channel subfamily J member 14)
- TRPM2 (transient receptor potential cation channel subfamily M member 2)
- NXF1 (nuclear RNA export factor 1)
- EPS15 (epidermal growth factor receptor pathway substrate 15)
- NLRP7 (NLR family pyrin domain containing 7)
- NLRP12 (NLR family pyrin domain containing 12)
- ZNF774 (zinc finger protein 774)
- R3HDML (R3H domain containing like)
- CCDC38 (coiled-coil domain containing 38)
- ISOC2 (isochorismatase domain containing 2)
- DNAJC7 (DnaJ heat shock protein family (Hsp40) member C7)
- TRAP1 (TNF receptor associated protein 1)
- ABCC3 (ATP binding cassette subfamily C member 3)
- STKLD1 (serine/threonine kinase like domain containing 1)
- ADRB2 (adrenoceptor beta 2)
- LRRC8E (leucine rich repeat containing 8 VRAC subunit E)
- SRFBP1 (serum response factor binding protein 1)
- HAVCR2 (hepatitis A virus cellular receptor 2)
- PPARA (peroxisome proliferator activated receptor alpha)
- LRRTM2 (leucine rich repeat transmembrane neuronal 2)
- ZNF285 (zinc finger protein 285)
- SYCP3 (synaptonemal complex protein 3)
- FAM156A (family with sequence similarity 156 member A)
- FAM229A (family with sequence similarity 229 member A)
- POLR2J2 (RNA polymerase II subunit J2)
- MBD3 (methyl-CpG binding domain protein 3)
- RGL4 (ral guanine nucleotide dissociation stimulator like 4)
- ARHGEF10 (Rho guanine nucleotide exchange factor 10)
- KHSRP (KH-type splicing regulatory protein)
- FNDC7 (fibronectin type III domain containing 7)
- KLHL34 (kelch like family member 34)
- LRG1 (leucine rich alpha-2-glycoprotein 1)
- SCN2B (sodium voltage-gated channel beta subunit 2)
- KLK11 (kallikrein related peptidase 11)
- PNMA8C (PNMA family member 8C)
- MTPN (myotrophin)
- ZNF469 (zinc finger protein 469)
- C8orf82 (chromosome 8 open reading frame 82)
- MAJIN (membrane anchored junction protein)
- LINS1 (lines homolog 1)
- IL19 (interleukin 19)
- MAPK1 (mitogen-activated protein kinase 1)
- TMSB15C (thymosin beta 15C)
- SCNN1B (sodium channel epithelial 1 subunit beta)
- ZNF510 (zinc finger protein 510)
- SPRYD7 (SPRY domain containing 7)
- NAPEPLD (N-acyl phosphatidylethanolamine phospholipase D)
- NAT1 (N-acetyltransferase 1)
- CSF1R (colony stimulating factor 1 receptor)
- CDH22 (cadherin 22)
- FANCE (FA complementation group E)
- JARID2 (jumonji and AT-rich interaction domain containing 2)
- ANO10 (anoctamin 10)
- CRHR1 (corticotropin releasing hormone receptor 1)
- CENPX (centromere protein X)
- BGN (biglycan)
- DACT3 (dishevelled binding antagonist of beta catenin 3)
- EIF4E (eukaryotic translation initiation factor 4E)
- BRD9 (bromodomain containing 9)
- SMKR1 (small lysine rich protein 1)
- MYO3B (myosin IIIB)
- FAM120A (family with sequence similarity 120 member A)
- SIVA1 (SIVA1 apoptosis inducing factor)
- PSORS1C1 (psoriasis susceptibility 1 candidate 1)
- ICAM3 (intercellular adhesion molecule 3)
- CD248 (CD248 molecule)
- CAMK2A (calcium/calmodulin dependent protein kinase II alpha)
- PHF21A (PHD finger protein 21A)
- DNAJC12 (DnaJ heat shock protein family (Hsp40) member C12)
- TBC1D13 (TBC1 domain family member 13)
- ANKRD65 (ankyrin repeat domain 65)
- ARID5A (AT-rich interaction domain 5A)
- KREMEN2 (kringle containing transmembrane protein 2)
- EDEM1 (ER degradation enhancing alpha-mannosidase like protein 1)
- GAB1 (GRB2 associated binding protein 1)
- MTMR10 (myotubularin related protein 10)
- IPO7 (importin 7)
- TOM1L2 (target of myb1 like 2 membrane trafficking protein)
- RNF14 (ring finger protein 14)
- ZNF277 (zinc finger protein 277)
- PROX1 (prospero homeobox 1)
- BMF (Bcl2 modifying factor)
- ABCE1 (ATP binding cassette subfamily E member 1)
- AK6 (adenylate kinase 6)
- SUN1 (Sad1 and UNC84 domain containing 1)
- EFNA2 (ephrin A2)
- SCNN1A (sodium channel epithelial 1 subunit alpha)
- GPBP1 (GC-rich promoter binding protein 1)
- TAB1 (TGF-beta activated kinase 1 (MAP3K7) binding protein 1)
- RPF1 (ribosome production factor 1 homolog)
- BRCA2 (BRCA2 DNA repair associated)
- EDARADD (EDAR associated via death domain)
- PROCR (protein C receptor)
- RNF126 (ring finger protein 126)
- SCN4B (sodium voltage-gated channel beta subunit 4)
- WDR93 (WD repeat domain 93)
- PLCXD3 (phosphatidylinositol specific phospholipase C X domain containing 3)
- SNPH (syntaphilin)
- ELAPOR1 (endosome-lysosome associated apoptosis and autophagy regulator 1)
- FAM43A (family with sequence similarity 43 member A)
- CHRNB4 (cholinergic receptor nicotinic beta 4 subunit)
- PGAP4 (post-GPI attachment to proteins GalNAc transferase 4)
- MFSD8 (major facilitator superfamily domain containing 8)
- VASN (vasorin)
- ZNF689 (zinc finger protein 689)
- MORC4 (MORC family CW-type zinc finger 4)
- DIS3L (DIS3 like exosome 3'-5' exoribonuclease)
- FAM193A (family with sequence similarity 193 member A)
- PEBP1 (phosphatidylethanolamine binding protein 1)
- TTLL7 (tubulin tyrosine ligase like 7)
- SQSTM1 (sequestosome 1)
- PCMTD2 (protein-L-isoaspartate (D-aspartate) O-methyltransferase domain containing 2)
- COMMD6 (COMM domain containing 6)
- PCED1A (PC-esterase domain containing 1A)
- ABCA7 (ATP binding cassette subfamily A member 7)
- FAM86B1 (family with sequence similarity 86 member B1 (gene/pseudogene))
- PHC1 (polyhomeotic homolog 1)
- ALKBH8 (alkB homolog 8, tRNA methyltransferase)
- TUBB4A (tubulin beta 4A class IVa)
- VCF2 (VCP nuclear cofactor family member 2)
- POMZP3 (POM121 and ZP3 fusion)
- RBMXL1 (RBMX like 1)
- NBPF19 (NBPF member 19)
- CYP1B1 (cytochrome P450 family 1 subfamily B member 1)
